Organism: Homo sapiens
Source: Enrichr library LINCS L1000 CRISPR KO Consensus Sigs
Set type: genes differentially expressed after knockdown, knockout, mutation or overexpression of the named gene
Resource: https://maayanlab.cloud/sigcom-lincs/#/Download

Up-regulated or higher (244):
ABAT, ABCC4, ACP5, ACVR1, ADAMTS1, ADIRF, ALCAM, ALOX5, ANOS1, ANXA3, AOPEP, AQP3, ARG1, ARHGAP29, ARMCX2, ARMCX3, ARNT2, ATG3, AXIN1, BANP, BBX, BCHE, BEX4, BRD4, C4BPA,
CAMSAP2, CAP2, CCL19, CCN1, CCND2, CD36, CD40, CD52, CDH11, CDKN1A, CEBPZ, CFB, CHMP4A, CLC, COL11A1, COL14A1, COX17, COXFA4, CP, CPB1, CRYM, CSRP2, CTNNAL1, CTSL, CXCL13,
CXCL14, CXCL9, CYB5R1, CYFIP2, CYP1B1, CYP2E1, CYP4B1, DCLK1, DDIT3, DEGS1, DHCR24, DLC1, DNAJA3, DOCK9, DPM1, EIF2AK3, ENC1, ENPP4, ENTPD1, EPHA3, EPHA4, ERBIN, EVI2A, EXT1, FCN3,
FEZ1, FGF13, FGFR2, FKBP4, FOXA1, FOXF2, FRZB, GBP1, GC, GEM, GLRX2, GLS, GNAS, GNG11, GOLIM4, GPNMB, GPR137B, GREM1, GREM2, GUCY1A1, GUCY1B1, HAT1, HEY1, HMGCS1, HMGN3,
HSD17B6, HSPA1A, HSPA6, HSPE1, HSPH1, IFI27, IFI30, IFI44, IFI44L, IFI6, IFIT1, IFT25, IL1R1, IL7R, INHBA, IRF7, IRF9, ISG15, ITGAV, ITGBL1, JCHAIN, KAT2B, KCNS3, LAMP3, LDB1,
LIMCH1, LIMS1, LMO3, LRP10, LRRC17, LSM5, LUM, LY96, MAF, MAFB, MAGEA3, MANF, MAP2K1, METTL5, MICAL2, MLLT11, MLPH, MNAT1, MOB4, MPC1, MRPL13, MT1M, MX1, MXRA7, MYH10,
NEDD9, NGRN, NIT1, NMRK1, NNMT, NUPR1, ORC4, OSBPL10, OSTM1, OXSR1, PAX5, PCDH17, PCP4, PDGFC, PDGFRA, PDZRN3, PEA15, PENK, PFDN4, PHTF2, PLA2G4A, PLEKHM1, PLIN2, POU2AF1, PPOX,
PPP3CA, PSMA2, PTPRM, PTS, PXDC1, QPCT, QSOX1, RAB1B, RAB29, RAP2A, RASGRP1, RGS4, RPA3, RPS27L, RRAGC, SARAF, SCGB1D2, SCGB2A2, SCML1, SCUBE2, SELENBP1, SFTPC, SGCE, SGK1, SH3BP4,
SIKE1, SLBP, SLC19A2, SLC27A3, SLC30A1, SLC38A1, SLC38A2, SLIT2, SMAD7, SMC1A, SMYD2, SNAI2, SNRPG, SOCS1, SOX9, SQLE, ST6GALNAC5, STARD7, STAT1, STC2, TAP1, TCEAL4, TCTA, TGFBI, TIMP1,
TMED5, TMEM106B, TMEM131, TMSB15A, TP63, TRIB3, TSPAN13, TXNDC9, TYROBP, UCP2, UGT2B28, UNC50, VAMP1, VEGFA, WASHC4, YTHDF1, ZBTB18, ZNF148, ZNF395

Down-regulated or lower (246):
RPS4Y1, PCSK1, CD58, NPM1, RNASE2, SNX10, EIF4B, LAMA4, TAF12, AKR1B10, GPX3, GAS1, SELENOP, PTX3, GMDS, ETFB, LGALS9, TBC1D1, P2RX4, DIRAS3, GDI2, CREG1, FCGRT, EAF2, DLK1,
SRC, MAP2K6, TAOK3, MIA, FLNA, DHRS2, HSD11B2, PRMT1, SRPX2, ALDH1A1, ARPC1A, LTA4H, RPL14, DLST, PLAUR, MGP, NCK1, AGR2, NQO2, CTSG, ACTA2, ZNF264, ALDH18A1, RHOBTB3, FMO2,
CAPZB, FERMT1, SLC25A37, EPB41L3, EEF1A2, NR2F2, TPM2, GABRP, YBX3, HOXB6, PPP1CC, VILL, PODXL, COPA, CILP, EEF2, ALOX5AP, TPX2, ATP8B4, CAPNS1, UBXN7, EDN3, PRPF39, KLF6, OLFM1,
MAP3K5, DKK1, ATP1A1, NOP53, IMPA2, GLUL, FCGBP, DPEP1, UQCRC2, FLT3, CRYBG1, CXCL3, TACC1, RPL36, NPIPB3, PDE4B, GALNT12, VDAC1, TCN1, SERPINB3, EHBP1, ABLIM1, LAMB1, GALNT14, TKT,
CASP10, OXA1L, B4GALT6, RBP1, EMX2, IGFBP4, PRR5, SNAP25, PGD, ENO2, S100A7, ERAP2, ACTB, RUVBL2, USH1C, CEACAM1, KLK6, ZW10, TTF1, NIP7, LGALS4, CAPRIN1, SCG2, EREG, CALML4,
MMP7, ETHE1, NRN1, IGLL1, COG7, DEPP1, CLCA4, SCNN1A, CLPX, ZNF185, IL18, RAB11FIP1, TRIB2, SLC2A5, IFITM2, BSPRY, MGLL, SERPINB6, ODAM, THBS4, ABHD17B, TMC5, CAMK2N1, LGALS3BP, PIP5K1B,
SPINK2, PRL, TARBP1, RSL1D1, TFF1, KDELR3, HSD11B1, ARHGAP32, LAPTM5, AOC1, PRPF4, PEG3, SERPINB1, SLC27A2, STAR, CHGB, RHOA, BSG, RBM34, PLIN3, TBC1D16, UBE2G2, CREB3L2, HOXB7, SCD,
XPO7, OPHN1, EIF3K, IMPDH2, HAUS4, YIPF5, AK4, IGFBP6, FGF9, KLK10, INAVA, CXCL5, RARRES1, MAP7, TUBB3, PGAM1, SAV1, SEMA3B, ADAM28, GFPT2, IGBP1, GYPC, ME2, FABP7, DHRS9,
AZU1, AKR1A1, LRRC37A3, TST, NSDHL, LOXL1, CLEC11A, FOSL1, ID1, GPATCH8, TNFSF10, ZFP36L2, SFRP1, ITSN1, DNMBP, CYFIP1, MUC4, GCNT3, PROM1, CYBA, COL15A1, RAB25, PRDX1, PTBP3, DEFB1,
CTSZ, PI3, VNN1, PLA2G2A, SERPINA5, DNMT3B, TGFBR3, TUBB, MEIS1, PMM2, BAMBI, TRPM3, LIG1, COPS7A, CLDN8, CDA, FLI1, ATP5MC2, PLAC8, MTMR11, IGF2BP3

Gene list: GNB5
